Organism: Homo sapiens
Source: CM4AI KOLF21J CRISPRi Gene Perturbation Atlas, Harmonizome

Up-regulated genes (285):
TARBP1, CAPS, ADH1A, RPS2, OR2A7, NUDCD1, NEURL2, PGAM1, JAG1, HAPSTR2, GPM6B, GSTM2, SLC12A5, PLEKHB2, SNAI1, MUC16, MUC5B, OR52P1, SIAH3, AP4E1, RPL6, TRIM44, OR5A1, PPFIA1, NMBR,
ACTL6B, CORO6, C10orf95, ALDH1A3, FTL, BMP5, TPGS1, SMIM36, SLC26A3, FGF22, GABRR3, ADAM8, CACNG4, IDUA, TMC2, CST11, SLC6A17, ITLN2, ABCB11, CCNI2, WDR35, FAM131B, RLIM, GJD3, OPRD1,
TTPA, CAMK1G, KCNE4, APOL6, IRAK1BP1, INPP4B, CRTC2, CLUH, TECTA, TSHZ1, SBF2, RP1, NHLH1, P2RY6, AZIN2, KLK5, SLC9B1, RILPL2, TMEM47, GNG8, GNL3L, C19orf84, RNF222, AP4B1, F3,
CNR2, FCER1G, RPS11, PTCHD3, LRRC39, NEMF, RBM34, C3, RPL41, CIMIP4, SLAMF1, FOSL2, ZNF316, PDCD1LG2, SSTR5, SFXN3, NUDT13, EIF2AK3, OVOL1, RAMP1, IL18, RPL12, RGPD1, SP7, ARHGAP30,
NHLRC2, HES4, PRSS21, SHC2, AMDHD1, LYRM9, OR2AG2, ADCY4, RHOJ, CCDC27, CCDC166, RAB30, UBE3B, MMD2, FOSB, TUBB8, CASQ1, MARCHF9, ABHD1, FAM227A, GPNMB, PDE1B, KLRB1, TUBB1, BEST1,
ASIC3, FCGR2B, ADRB1, KMO, SLC38A3, H2AC15, ITM2A, BTLA, WIZ, UNC13A, LAT2, SKIL, PGM2L1, RNF39, RPL27, CSTB, RPL13A, VNN2, ABCA12, CATSPERZ, RAD23A, ADGRE3, AKAP10, CYB5D2, RAMP3,
TMEM132C, FUT6, C2CD2L, ATP2B3, BNIPL, RGS4, SKAP1, GOLGA1, SPMIP7, FAM124B, IQCN, ENPP5, CCDC47, SERF2, ACKR1, GMFG, IL17B, MT2A, DAPL1, RMDN3, MGME1, FGF7, BTK, FRAT1, NBPF14,
CIMAP1B, CFAP299, ZNF365, C10orf90, CCN1, PSPN, TDRD10, INSYN1, KMT2A, TUBGCP2, MXD4, SIM2, TPRN, FGF16, SLITRK3, SGSH, SUGT1, PCDHGA9, POMP, B3GALT4, PSMC5, F5, IL32, RLN1, IDH3G,
PITX3, SDS, F10, GPR20, PLA2G4B, ZNF446, CAPS2, SPMIP11, ALAS2, FZD4, TMT1B, HECW2, IRF6, OTUD6A, P2RY11, KISS1, HELLS, GAPDH, ZBTB8A, MTA3, HNF1B, GABRB1, ZFP57, SERTAD4, FYB1,
CDCP2, C9orf85, CISH, TGFB2, EFCAB9, TBX22, OSBPL7, VSIG10L2, CFHR3, CASP8, ARMC5, ATP6V0E2, DKK2, RPL15, PRPF40B, ERICH6B, NABP2, ARSD, DIPK2A, LRP2, FSD1L, MOG, MSR1, EVL, CCDC175,
ATF7, ITK, TUT1, S100Z, MUC6, CCDC117, TRIM74, BMPR1A, KASH5, RPL36A, EXOC2, SOX30, RPS17, TZMP1, RASAL2, SYNPO2L, LSMEM1, NEUROD4, RASD2, CA10, ACRBP, LGALS14, PRTN3, TMEM236, CUL9,
ADGRL4, ASB10, ARHGDIB, FMOD, PRDM1, CYP4F12, HBZ, PROM2, DUSP10, SET

Silenced gene: PRRC2A
